CPC009 HA1E 6H-mls-0390945.0001-10.0
Homo sapiens, Enrichr library LINCS L1000 Chem Pert

Set type: genes differentially expressed after treatment with a drug or compound
Resource: https://clue.io/

Up-regulated or higher (64):
- AASS (aminoadipate-semialdehyde synthase)
- ABCA1 (ATP binding cassette subfamily A member 1)
- ABCA4 (ATP binding cassette subfamily A member 4)
- ACVR1 (activin A receptor type 1)
- ADH5 (alcohol dehydrogenase 5 (class III), chi polypeptide)
- AMZ2 (archaelysin family metallopeptidase 2)
- ANKRD12 (ankyrin repeat domain 12)
- APOC4 (apolipoprotein C4)
- ASGR2 (asialoglycoprotein receptor 2)
- BICC1 (BicC family RNA binding protein 1)
- BIRC2 (baculoviral IAP repeat containing 2)
- BMAL1 (basic helix-loop-helix ARNT like 1)
- BNC2 (basonuclin zinc finger protein 2)
- BRCA2 (BRCA2 DNA repair associated)
- C2orf68 (chromosome 2 open reading frame 68)
- C5 (complement C5)
- CCKBR (cholecystokinin B receptor)
- CDC42EP1 (CDC42 effector protein 1)
- CDHR1 (cadherin related family member 1)
- CEP76 (centrosomal protein 76)
- CFAP68 (cilia and flagella associated protein 68)
- CLN3 (CLN3 lysosomal/endosomal transmembrane protein, battenin)
- CRY2 (cryptochrome circadian regulator 2)
- CUL4B (cullin 4B)
- DCK (deoxycytidine kinase)
- DHX9 (DExH-box helicase 9)
- DNAH9 (dynein axonemal heavy chain 9)
- DSP (desmoplakin)
- DTL (denticleless E3 ubiquitin protein ligase adapter)
- ECD (ecdysoneless cell cycle regulator)
- ELK4 (ETS transcription factor ELK4)
- EP300 (EP300 lysine acetyltransferase)
- ERGIC3 (ERGIC and golgi 3)
- FLJ42627 (uncharacterized LOC645644)
- GADD45B (growth arrest and DNA damage inducible beta)
- GRN (granulin precursor)
- GTF2H3 (general transcription factor IIH subunit 3)
- GYS1 (glycogen synthase 1)
- IDUA (alpha-L-iduronidase)
- KANSL1L (KAT8 regulatory NSL complex subunit 1 like)
- MAP2K2 (mitogen-activated protein kinase kinase 2)
- MOG (myelin oligodendrocyte glycoprotein)
- NCR3 (natural cytotoxicity triggering receptor 3)
- NKAPD1 (NKAP domain containing 1)
- NOC2L (NOC2 like nucleolar associated transcriptional repressor)
- NOX1 (NADPH oxidase 1)
- NPHS1 (NPHS1 adhesion molecule, nephrin)
- NPHS2 (NPHS2 stomatin family member, podocin)
- NR0B1 (nuclear receptor subfamily 0 group B member 1)
- NR0B2 (nuclear receptor subfamily 0 group B member 2)
- P2RY13 (purinergic receptor P2Y13)
- PLXNA1 (plexin A1)
- POLD4 (DNA polymerase delta 4, accessory subunit)
- PPP1CA (protein phosphatase 1 catalytic subunit alpha)
- PSMB5 (proteasome 20S subunit beta 5)
- PTK2B (protein tyrosine kinase 2 beta)
- PWP1 (PWP1 homolog, endonuclein)
- RAP1GAP (RAP1 GTPase activating protein)
- RECK (reversion inducing cysteine rich protein with kazal motifs)
- RPAP1 (RNA polymerase II associated protein 1)
- SYNGR3 (synaptogyrin 3)
- TAOK1 (TAO kinase 1)
- TCP11L1 (t-complex 11 like 1)
- TLCD3A (TLC domain containing 3A)

Down-regulated or lower (24):
- DAXX (death domain associated protein)
- ZNF862 (zinc finger protein 862)
- IKBKB (inhibitor of nuclear factor kappa B kinase subunit beta)
- FAM149B1 (family with sequence similarity 149 member B1)
- ATP5PO (ATP synthase peripheral stalk subunit OSCP)
- HCG4 (HLA complex group 4)
- CASQ1 (calsequestrin 1)
- CDK7 (cyclin dependent kinase 7)
- NPM1 (nucleophosmin 1)
- ASXL2 (ASXL transcriptional regulator 2)
- CCR1 (C-C motif chemokine receptor 1)
- PSMC6 (proteasome 26S subunit, ATPase 6)
- BCAN (brevican)
- PPIG (peptidylprolyl isomerase G)
- IKBKE (inhibitor of nuclear factor kappa B kinase subunit epsilon)
- ARHGAP25 (Rho GTPase activating protein 25)
- DUSP3 (dual specificity phosphatase 3)
- ATP2B2 (ATPase plasma membrane Ca2+ transporting 2)
- DHRS2 (dehydrogenase/reductase 2)
- FOSL1 (FOS like 1, AP-1 transcription factor subunit)
- HAVCR1 (hepatitis A virus cellular receptor 1)
- DTNA (dystrobrevin alpha)
- NRP1 (neuropilin 1)
- LILRB3 (leukocyte immunoglobulin like receptor B3)
